# edrophonium chloride-1936

Organism: Homo sapiens
Source: Harmonizome dataset CMAP Signatures of Differentially Expressed Genes for Small Molecules
Set type: small molecule perturbation
Association: gene-small molecule associations by differential expression of gene following small molecule perturbation
Measurement: gene expression by microarray

Increased expression (99):
- AAK1 (AP2 associated kinase 1)
- ABCC3 (ATP binding cassette subfamily C member 3)
- ABCF2 (ATP binding cassette subfamily F member 2)
- ANGEL1 (angel homolog 1)
- AP1S1 (adaptor related protein complex 1 subunit sigma 1)
- APH1B (aph-1B gamma-secretase subunit)
- ARHGEF10 (Rho guanine nucleotide exchange factor 10)
- ARL4C (ARF like GTPase 4C)
- ATXN7L3B (ataxin 7 like 3B)
- B9D1 (B9 domain containing 1)
- BDH1 (3-hydroxybutyrate dehydrogenase 1)
- CACNB3 (calcium voltage-gated channel auxiliary subunit beta 3)
- CAPRIN1 (cell cycle associated protein 1)
- CASP1 (caspase 1)
- CCPG1 (cell cycle progression 1)
- CDC45 (cell division cycle 45)
- CEP43 (centrosomal protein 43)
- CHST3 (carbohydrate sulfotransferase 3)
- CIZ1 (CDKN1A interacting zinc finger protein 1)
- CYB561 (cytochrome b561)
- DCAF8 (DDB1 and CUL4 associated factor 8)
- DDX27 (DEAD-box helicase 27)
- DECR2 (2,4-dienoyl-CoA reductase 2)
- DENND2A (DENN domain containing 2A)
- DESI1 (desumoylating isopeptidase 1)
- DGKD (diacylglycerol kinase delta)
- DYRK2 (dual specificity tyrosine phosphorylation regulated kinase 2)
- ELF1 (E74 like ETS transcription factor 1)
- EPB41L1 (erythrocyte membrane protein band 4.1 like 1)
- EPHB2 (EPH receptor B2)
- FCMR (Fc mu receptor)
- GGA2 (golgi associated, gamma adaptin ear containing, ARF binding protein 2)
- GRK6 (G protein-coupled receptor kinase 6)
- GSK3A (glycogen synthase kinase 3 alpha)
- GTF3C1 (general transcription factor IIIC subunit 1)
- HOXB5 (homeobox B5)
- HOXD1 (homeobox D1)
- HTR4 (5-hydroxytryptamine receptor 4)
- HTRA2 (HtrA serine peptidase 2)
- IDS (iduronate 2-sulfatase)
- IGKV1D-13 (immunoglobulin kappa variable 1D-13)
- IL17RB (interleukin 17 receptor B)
- INTS15 (integrator complex subunit 15)
- KRI1 (KRI1 homolog)
- LIAS (lipoic acid synthetase)
- LIMCH1 (LIM and calponin homology domains 1)
- LMO4 (LIM domain only 4)
- LPIN1 (lipin 1)
- LPP (LIM domain containing preferred translocation partner in lipoma)
- LRRC14 (leucine rich repeat containing 14)
- LY6E (lymphocyte antigen 6 family member E)
- MACROH2A2 (macroH2A.2 histone)
- MAP4 (microtubule associated protein 4)
- MED1 (mediator complex subunit 1)
- MED16 (mediator complex subunit 16)
- MED27 (mediator complex subunit 27)
- MICALL1 (MICAL like 1)
- MUM1
- MYCBP (MYC binding protein)
- NUDT1 (nudix hydrolase 1)
- P2RY2 (purinergic receptor P2Y2)
- PABPN1 (poly(A) binding protein nuclear 1)
- PADI2 (peptidyl arginine deiminase 2)
- PBX2 (PBX homeobox 2)
- PDK2 (pyruvate dehydrogenase kinase 2)
- PHKG2 (phosphorylase kinase catalytic subunit gamma 2)
- PLCG1 (phospholipase C gamma 1)
- PLSCR3 (phospholipid scramblase 3)
- PMS2P3 (PMS1 homolog 2, mismatch repair system component pseudogene 3)
- PODXL (podocalyxin like)
- PPDPF (pancreatic progenitor cell differentiation and proliferation factor)
- PRIM2 (DNA primase subunit 2)
- PRKCI (protein kinase C iota)
- PRKD2 (protein kinase D2)
- PSMA1 (proteasome 20S subunit alpha 1)
- RALGAPA1 (Ral GTPase activating protein catalytic subunit alpha 1)
- RFXANK (regulatory factor X associated ankyrin containing protein)
- RNF167 (ring finger protein 167)
- RPS21 (ribosomal protein S21)
- RSRC1 (arginine and serine rich coiled-coil 1)
- SIVA1 (SIVA1 apoptosis inducing factor)
- SLC38A7 (solute carrier family 38 member 7)
- SRBD1 (S1 RNA binding domain 1)
- SRD5A1 (steroid 5 alpha-reductase 1)
- SRF (serum response factor)
- STK10 (serine/threonine kinase 10)
- STX1A (syntaxin 1A)
- STXBP3 (syntaxin binding protein 3)
- TMEM161A (transmembrane protein 161A)
- USE1 (unconventional SNARE in the ER 1)
- USF2 (upstream transcription factor 2, c-fos interacting)
- VPS13D (vacuolar protein sorting 13 homolog D)
- WSCD1 (WSC domain sialate O sulfotransferase 1)
- XPC (XPC complex subunit, DNA damage recognition and repair factor)
- YBX3 (Y-box binding protein 3)
- YIPF2 (Yip1 domain family member 2)
- ZNF211 (zinc finger protein 211)
- ZNF593 (zinc finger protein 593)
- ZNF609 (zinc finger protein 609)

Decreased expression (98):
- DCK (deoxycytidine kinase)
- CHAF1B (chromatin assembly factor 1 subunit B)
- CLDND1 (claudin domain containing 1)
- CISH (cytokine inducible SH2 containing protein)
- UBAC1 (UBA domain containing 1)
- UNC13B (unc-13 homolog B)
- SCMH1 (Scm polycomb group protein homolog 1)
- MANBA (mannosidase beta)
- FANCC (FA complementation group C)
- PADI1 (peptidyl arginine deiminase 1)
- NRSN2 (neurensin 2)
- ARGLU1 (arginine and glutamate rich 1)
- USP6 (ubiquitin specific peptidase 6)
- SELP (selectin P)
- NECAP1 (NECAP endocytosis associated 1)
- AP1B1 (adaptor related protein complex 1 subunit beta 1)
- KNTC1 (kinetochore associated 1)
- UGGT1 (UDP-glucose glycoprotein glucosyltransferase 1)
- GSDME (gasdermin E)
- OR7E156P (olfactory receptor family 7 subfamily E member 156 pseudogene)
- FBXO46 (F-box protein 46)
- HDAC9 (histone deacetylase 9)
- TAF15 (TATA-box binding protein associated factor 15)
- CD53 (CD53 molecule)
- SUV39H1 (SUV39H1 histone lysine methyltransferase)
- DPYD (dihydropyrimidine dehydrogenase)
- DMTN (dematin actin binding protein)
- CSGALNACT2 (chondroitin sulfate N-acetylgalactosaminyltransferase 2)
- YIPF1 (Yip1 domain family member 1)
- DNAJC7 (DnaJ heat shock protein family (Hsp40) member C7)
- UBE2O (ubiquitin conjugating enzyme E2 O)
- FURIN (furin, paired basic amino acid cleaving enzyme)
- NUBP2 (NUBP iron-sulfur cluster assembly factor 2, cytosolic)
- SLC35C1 (solute carrier family 35 member C1)
- SERTAD3 (SERTA domain containing 3)
- FAM114A2 (family with sequence similarity 114 member A2)
- ZNF552 (zinc finger protein 552)
- RPRD1A (regulation of nuclear pre-mRNA domain containing 1A)
- MITF (melanocyte inducing transcription factor)
- PTPN9 (protein tyrosine phosphatase non-receptor type 9)
- KCTD3 (potassium channel tetramerization domain containing 3)
- BBS1 (Bardet-Biedl syndrome 1)
- RPL23AP32 (ribosomal protein L23a pseudogene 32)
- TMEM135 (transmembrane protein 135)
- AMOTL2 (angiomotin like 2)
- MOXD1 (monooxygenase DBH like 1)
- FAM169A (family with sequence similarity 169 member A)
- COL4A5 (collagen type IV alpha 5 chain)
- RSF1 (remodeling and spacing factor 1)
- H2AC14 (H2A clustered histone 14)
- TFAP4 (transcription factor AP-4)
- KLC2 (kinesin light chain 2)
- POLDIP2 (DNA polymerase delta interacting protein 2)
- CPOX (coproporphyrinogen oxidase)
- SEMA3A (semaphorin 3A)
- DAPP1 (dual adaptor of phosphotyrosine and 3-phosphoinositides 1)
- MPP3 (MAGUK p55 scaffold protein 3)
- MAD2L1 (mitotic arrest deficient 2 like 1)
- EIF3L (eukaryotic translation initiation factor 3 subunit L)
- TMEM184B (transmembrane protein 184B)
- TRIM45 (tripartite motif containing 45)
- ZNF430 (zinc finger protein 430)
- ZFAND3 (zinc finger AN1-type containing 3)
- KIF20B (kinesin family member 20B)
- TRAF6 (TNF receptor associated factor 6)
- NT5E (5'-nucleotidase ecto)
- TCTA (T cell leukemia translocation altered)
- MT1HL1 (metallothionein 1H like 1)
- PROSER1 (proline and serine rich 1)
- COMMD10 (COMM domain containing 10)
- TTF2 (transcription termination factor 2)
- E2F8 (E2F transcription factor 8)
- CDC73 (cell division cycle 73)
- CFL1 (cofilin 1)
- SPATS2 (spermatogenesis associated serine rich 2)
- NFS1 (NFS1 cysteine desulfurase)
- ERCC5 (ERCC excision repair 5, endonuclease)
- C1GALT1 (core 1 synthase, glycoprotein-N-acetylgalactosamine 3-beta-galactosyltransferase 1)
- BAK1 (BCL2 antagonist/killer 1)
- KIF18A (kinesin family member 18A)
- CBR4 (carbonyl reductase 4)
- STARD13 (StAR related lipid transfer domain containing 13)
- LZTS3 (leucine zipper tumor suppressor family member 3)
- FEM1C (fem-1 homolog C)
- UBA5 (ubiquitin like modifier activating enzyme 5)
- CPA2 (carboxypeptidase A2)
- GLB1L2 (galactosidase beta 1 like 2)
- RAB17 (RAB17, member RAS oncogene family)
- TIMM10B (translocase of inner mitochondrial membrane 10B)
- PRKAB2 (protein kinase AMP-activated non-catalytic subunit beta 2)
- POTEKP (POTE ankyrin domain family member K, pseudogene)
- TOP2B (DNA topoisomerase II beta)
- ZNF562 (zinc finger protein 562)
- DNMT1 (DNA methyltransferase 1)
- HACD3 (3-hydroxyacyl-CoA dehydratase 3)
- ATP8B1 (ATPase phospholipid transporting 8B1)
- BTNL3 (butyrophilin like 3)
- ANKRA2 (ankyrin repeat family A member 2)
